Gene set: transfection with siRNA targeting metastasis suppressor KISS1 GSE53668 mcf7:267
Species: Homo sapiens
Database: Enrichr library MCF7 Perturbations from GEO
Study: GSE53668
Set type: genes differentially expressed in MCF7 cells after a perturbation
Resource: http://www.ncbi.nlm.nih.gov/geo/

Up-regulated or higher (374):
ENSA, HSPA1A, STUB1, SHCBP1, CD24, DYNLL1, ANXA3, GABARAP, HSPA8, SLC25A39, PUF60, NPTN, RAD21, LOC728825, TUBB3, ARPC1B, COX7A2, SEC23B, GPRC5A, TRIM16, PRDX5, RAB5IF, RHOA, MEA1, RXRA,
CLIC3, GTF2IP1, HINT2, AP2S1, NELFCD, NIPSNAP3A, CREG1, TOMM7, DPM1, MICU2, TMEM258, PTP4A2, ANXA7, CDKN1B, EEF1D, COX6A1, LAPTM4A, DNAJB11, APRT, LYPLA1, FIS1, CHMP5, AUP1, ATP6AP1, UQCRQ,
CDIPT, TMEM183BP, YWHAG, RPL4, BZW1, TUBA1A, MRPL53, LTAP1, NAA38, UQCRFS1, PSMA1, DENND6A, SPIN1, RPS9, PFN1, TXN, CETN2, CDK4, KLF10, TMEM208, BCAS3, PNMA1, PABPC4, TAX1BP3, ID3,
ARRDC3, ERH, SUMO4, AP3S1, POLR2J, PFDN5, ACTN1, FTL, MIF, POLE3, PNRC1, PARK7, MKNK2, ATP5MJ, BRK1, ATP1B1, COX5A, METTL2B, PTRHD1, FTH1P5, PDLIM1, EIF3CL, MORF4, SNRPD2, NAA50,
SLC7A5, PTP4A1, TMEM106C, ATP6V0B, KDELR2, ISCU, FXYD3, NEDD8, H2AC6, RPL29, ADI1, EMC6, EEF1B2, DNAJB6, PFDN4, RHOC, AMZ2, CSNK2B, RPL27, H2AC19, SSR4, PSMA7, GDF15, RPS8, MRPL33,
S100A11, NDUFB11, RACGAP1, TPRG1L, PPT1, PPP1CC, PDCL3P4, IRF2BPL, RPL18AP3, S100P, ABRACL, C12orf57, GPX4, NDUFA3, PTTG1IP, CMTR2, OST4, PARD6B, GABARAPL2, ATOX1, NDUFB2, SELENOS, IRS1, MANSC1, SEC61B,
SLC12A2, PSMB5, ALDOA, CYP1B1, TMED7, AHCY, CYP51A1, ZDHHC7, ATP6V1F, MARCKSL1, SDCBP, RPS26, SPAG7, SLC25A6, CEBPB, YWHAQ, FAM50A, SUPT4H1, EID1, PDZD11, PGAM1, SMIM26, ATRAID, RAB6C, SERINC5,
MDH2, COMMD6, HIGD2A, USP32P2, CSTB, DCTN3, SERPINA3, LASP1, SULF2, ATP5MC3, COXFA4, CERS2, CAPNS1, RBM3, NRAS, ARL8B, EIF3I, TPD52, GHITM, KPNA2, EEF2, MAPRE1, UBP1, ATP6V0D1, SRP14,
MAP1LC3B, RAB10, NACA4P, PTMAP5, NDUFB4, UCP2, CD81, ERP29, KRT80, CNBP, ISOC1, LAMTOR5, CHCHD2, CNIH1, DDIT4, RBX1, MORF4L1, JUP, NQO1, BEX3, TUFT1, ATP5F1B, RHPN2, TMSB10, ISCA2,
ATP5F1E, NHP2, DCAF6, SNRPE, TMX1, COX6B1, OAZ1, TNFRSF12A, ATP8B1, FTH1, TMA7, MT-ND3, MT-CO3, TVP23B, CCNB1, DSTN, COPS5, POLR2I, SF3B5, ARPP19, RAP2C, RNF11, RPS25, BASP1, BAG3,
EIF4G2, EDF1, TOB1, UQCR11, FLNA, UGCG, LAPTM4B, TMBIM4, CUTA, RPS14P3, RAP1B, UBE2S, EFR3A, PKIB, NDUFS8, LSM5, PPA1, WSB2, SUMO2, ORC6, TMEM14C, TMEM205, TMEM150C, GCSHP5, COX8A,
CIAO2A, NUDT19, GNB2, JAGN1, CMC1, TALDO1, MYL12A, CCND1, JPT1, DCPH1, ANXA2, CBX1, UBA2, BORCS7, FUCA2, RPL36, SEC61G, VAMP7, ZNF217, SDC4, INSIG1, RNF114, ISG15, MSMO1, KLHDC2,
PPP2CB, GOLPH3, CSRP1, THOC7, SCOC, LMNB1, PCBP1, H2BC12, GNG5, RNASEK, MAL2, UBB, SYPL1, PRDX2, NDUFA1, PSMA6, CEACAM6, PI4KAP2, C1QBP, RPS13, STRAP, CYC1, ELOC, TMEM14B, COX7A2L,
PHLDA2, VAMP8, TKT, ANAPC16, WDR82, UQCR10, F8A1, ANXA2P2, SFN, COX5B, TMED2, TMBIM6, FUBP3, PEBP1, TSPYL1, SERINC1, ATP5ME, MRPL36, PSMD8, CKS2, B2M, AP1S1, STARD7, NCOA4, SLC35B1,
PAPSS2, ARL6IP1, CD63, ARPC2, ATP5MF, ODC1, SSR2, DYNLT1, ACTL6A, MRPS28, PRDX1, SAT1, S100A10, ATP5PF, NPC2, DNAJC15, FBP1, RTN4, PRMT6, RPA3, PSMB3, SPTLC1, EPCAM, MFSD1

Down-regulated or lower (226):
SRP9, HSPE1, PRPF40A, DDX21, RPS17, RPL11, RPS18, NDUFB3, BCLAF1, HMGB1, RPL39, RASEF, LDHA, BRIP1, TAF7, EIF3E, INTS8, SNHG1, TMSB4X, SMIM15, EIF2S2, RPS6KB1, SYTL2, RPS15A, SETP4,
DDX1, RPL30, DKK1, RPLP0, TPD52L1, DLGAP5, SFXN2, RPL32, RPS2, ADAR, VBP1, RRM2, KRT18, PEX11B, RPL12, COMMD8, RPL34, GLA, TPR, GLO1, MALAT1, COPG1, SERF2, HIF1A, GNL3,
RTRAF, TTC3, IDI1, SPCS1, NBPF9, ZNG1A, RPL6, NBN, SYTL5, IARS1, FTSJ3, CALM2, STIP1, HNRNPA2B1, PSMD6, PTMA, HSP90AA1, POLR2G, TSPAN13, NACA, RPS3A, EPS8, SLC39A6, RAB1A, ZC3H15,
HMMR, MIR21, SEM1, ANP32E, HNRNPAB, TOP2A, RPS7, BMS1, RPL41, CCDC47, CCT2, FAM217B, SLC25A5, CDC26, ENO1, RPF2, CALM1, ASPM, ACTG1, MRPS24, BCAS2, HSPD1, CCT6A, SLIRP, H3-3B,
PSMD14, RPS6, RPS15, YWHAB, RPS23, MT-CO1, AGR2, MAGED1, RPS20, NPM1, SLC38A1, PDCD10, PPIL3, RHOBTB3, HNRNPA1P10, HAT1, EEF1A1P9, ALCAM, THOC2, TBCA, LXN, IRAK1, CEBPZ, TPT1, CYCS,
MRFAP1, ATIC, PSMA4, AGR3, HMGN2, PABPC1, CA2, RPL36A, RDX, GGCT, NME1, UGP2, MT-ND4, TXNDC12, ANLN, FABP5, PPIA, MPHOSPH10, AMIGO2, NMD3, ANKRD27, CCT4, RPP21, RPSA, RPL35,
RAD51C, SELENOF, CDK2AP1, RPS24, SLC6A14, HSPA5, MGP, HSP90B1, CCNG1, BPTF, HSP90AB1, BANF1, ARMC1, ZWILCH, NIFK, PRRC2C, ARF4, NOP58, TOPBP1, RACK1, H4C3, PPIC, C2CD5, H3P6, NBPF14,
GAPDH, SMC3, EEF1A1, NET1, CLTC, COX6C, SEPHS2, CKS1B, PBK, H2AJ, HUWE1, LDOC1, SMC4, KARS1, DYNLT3, NDUFS5, RPS4X, ARPC1A, RPL23A, FEN1, LINC00052, ARMCX6, DEK, HMGN1, NSA2,
RPL37A, TUBA1C, HSPH1, KIF5B, PTDSS1, EIF4A1, ZWINT, SUMO1, POLR3K, RPL13AP6, MT-CO2, DUT, SSB, RPL24, DKC1, TAX1BP1, TUBA1B, NUP107, DHX15, EIF3H, CDK1, TFF1, RPS21, CA12, HMGN3,
SET
